Organism: Homo sapiens
Source: Enrichr library LINCS L1000 Chem Pert
Set type: genes differentially expressed after treatment with a drug or compound
Resource: https://clue.io/

Up-regulated or higher (103):
ABAT ABCA4 ADRA1A AGO2 AIF1 AKAP8L ALOX12 ALOX12B AMPH ARF1 ARHGAP11A ARHGEF2 ARL1 ASPH ATP2B3 ATP5F1C AURKA BAHCC1 BBLN BCAT1 BFSP1 BGN BMP1 BTF3P11 BZW1
CAMK2A CANT1 CD59 CDC16 CDK10 CDV3 CENPC CENPN CHMP6 CHRNA4 CHST3 COBLL1 CPE CRIM1 CTNNA2 CTTN DCAF8 DIPK2B DNAH9 DNAJC9 DPP6 DTNA DVL1 ECD EDDM3B
EED ELMO2 ELP1 EPS8L2 ERAL1 ERC1 FAM174B FASLG GART GATA3 GFRA3 GPAA1 GPER1 GPR22 GRIA3 GTF2H2B GZMA H3C11 HACL2 HAVCR1 HEMK1 HINT1 HMGCS1 HNRNPL IL16
IL27RA IPO9 KANSL1L KATNA1 KCNJ12 KDELR2 KERA KIF14 LDAH MRPL19 NCK2 NIPSNAP1 NR0B1 P2RY2 PIGH PRUNE1 PSMG1 RGS10 SESN1 SGF29 SLC2A6 SLC35F6 SPEN TANC2 TNIP1
URI1 VCAN WASHC3

Down-regulated or lower (125):
- KCNJ13 (potassium inwardly rectifying channel subfamily J member 13)
- FADS2 (fatty acid desaturase 2)
- ALPG (alkaline phosphatase, germ cell)
- DHRS12 (dehydrogenase/reductase 12)
- PKP3 (plakophilin 3)
- ADCY9 (adenylate cyclase 9)
- COL4A3 (collagen type IV alpha 3 chain)
- ADK (adenosine kinase)
- PIGB (phosphatidylinositol glycan anchor biosynthesis class B)
- NUP210 (nucleoporin 210)
- PROS1 (protein S)
- BRCA2 (BRCA2 DNA repair associated)
- SLC4A5 (solute carrier family 4 member 5)
- ARB2A (ARB2 cotranscriptional regulator A)
- KDM6A (lysine demethylase 6A)
- FADS3 (fatty acid desaturase 3)
- CTBP2 (C-terminal binding protein 2)
- H2AZ1 (H2A.Z variant histone 1)
- COPZ2 (coat protein complex I subunit zeta 2)
- ASAP2 (ArfGAP with SH3 domain, ankyrin repeat and PH domain 2)
- NPR2 (natriuretic peptide receptor 2)
- AZU1 (azurocidin 1)
- PRKAR1A (protein kinase cAMP-dependent type I regulatory subunit alpha)
- GAR1 (GAR1 ribonucleoprotein)
- CD33 (CD33 molecule)
- ETHE1 (ETHE1 persulfide dioxygenase)
- CD84 (CD84 molecule)
- ALOX5AP (arachidonate 5-lipoxygenase activating protein)
- TRAPPC6A (trafficking protein particle complex subunit 6A)
- TOP2A (DNA topoisomerase II alpha)
- RALB (RAS like proto-oncogene B)
- APOC4 (apolipoprotein C4)
- GNAI2 (G protein subunit alpha i2)
- DMRT1 (doublesex and mab-3 related transcription factor 1)
- LINC00574 (long independently transcribed non-coding RNA 574)
- ELK1 (ETS transcription factor ELK1)
- CEBPD (CCAAT enhancer binding protein delta)
- ULK2 (unc-51 like autophagy activating kinase 2)
- MIA2 (MIA SH3 domain ER export factor 2)
- ZNF451 (zinc finger protein 451)
- SMC1A (structural maintenance of chromosomes 1A)
- DST (dystonin)
- MYO10 (myosin X)
- BHLHE40 (basic helix-loop-helix family member e40)
- HERC5 (HECT and RLD domain containing E3 ubiquitin protein ligase 5)
- P2RY13 (purinergic receptor P2Y13)
- NOSIP (nitric oxide synthase interacting protein)
- GPRASP3 (G protein-coupled receptor associated sorting protein family member 3)
- CAMK2B (calcium/calmodulin dependent protein kinase II beta)
- GAL (galanin and GMAP prepropeptide)
- KPNB1 (karyopherin subunit beta 1)
- ITSN2 (intersectin 2)
- AURKA (aurora kinase A)
- ADCYAP1 (adenylate cyclase activating polypeptide 1)
- CALM1 (calmodulin 1)
- DIAPH1 (diaphanous related formin 1)
- ALDH4A1 (aldehyde dehydrogenase 4 family member A1)
- CAPN9 (calpain 9)
- OGFOD3 (2-oxoglutarate and iron dependent oxygenase domain containing 3)
- ASF1B (anti-silencing function 1B histone chaperone)
- ATP6V0A1 (ATPase H+ transporting V0 subunit a1)
- ATP2B3 (ATPase plasma membrane Ca2+ transporting 3)
- CST8 (cystatin 8)
- LMO4 (LIM domain only 4)
- CCNA2 (cyclin A2)
- CHRD (chordin)
- ENSA (endosulfine alpha)
- ALDH1A2 (aldehyde dehydrogenase 1 family member A2)
- BAX (BCL2 associated X, apoptosis regulator)
- VPS26C (VPS26 endosomal protein sorting factor C)
- FIS1 (fission, mitochondrial 1)
- CRYZ (crystallin zeta)
- IVD (isovaleryl-CoA dehydrogenase)
- AGK (acylglycerol kinase)
- ADH5 (alcohol dehydrogenase 5 (class III), chi polypeptide)
- CHM (CHM Rab escort protein)
- CAMLG (calcium modulating ligand)
- PRKAR1B (protein kinase cAMP-dependent type I regulatory subunit beta)
- ATP2C1 (ATPase secretory pathway Ca2+ transporting 1)
- NPRL3 (NPR3 like, GATOR1 complex subunit)
- CEP68 (centrosomal protein 68)
- COPS8 (COP9 signalosome subunit 8)
- FBXO11 (F-box protein 11)
- AFF1 (ALF transcription elongation factor 1)
- LINC03124 (long independently transcribed non-coding RNA 3124)
- TAF1D (TATA-box binding protein associated factor, RNA polymerase I subunit D)
- DACT1 (dishevelled binding antagonist of beta catenin 1)
- CFH (complement factor H)
- BMERB1 (bMERB domain containing 1)
- DECR2 (2,4-dienoyl-CoA reductase 2)
- ACTG1 (actin gamma 1)
- DIMT1 (DIM1 rRNA methyltransferase and ribosome maturation factor)
- ADCY3 (adenylate cyclase 3)
- BLCAP (BLCAP apoptosis inducing factor)
- ZNF91 (zinc finger protein 91)
- GPR161 (G protein-coupled receptor 161)
- KARS1 (lysyl-tRNA synthetase 1)
- ASGR2 (asialoglycoprotein receptor 2)
- ESRRB (estrogen related receptor beta)
- ATAD2 (ATPase family AAA domain containing 2)
- BMP7 (bone morphogenetic protein 7)
- CCDC85B (coiled-coil domain containing 85B)
- HTRA2 (HtrA serine peptidase 2)
- IRGQ (immunity related GTPase Q)
- DPM2 (dolichyl-phosphate mannosyltransferase subunit 2, regulatory)
- H2BC8 (H2B clustered histone 8)
- APOD (apolipoprotein D)
- GPER1 (G protein-coupled estrogen receptor 1)
- CASP10 (caspase 10)
- MOG (myelin oligodendrocyte glycoprotein)
- CLEC4A (C-type lectin domain family 4 member A)
- BCAR3 (BCAR3 adaptor protein, NSP family member)
- GRM4 (glutamate metabotropic receptor 4)
- EIF5B (eukaryotic translation initiation factor 5B)
- ATP6V0E2 (ATPase H+ transporting V0 subunit e2)
- HTR5A (5-hydroxytryptamine receptor 5A)
- LETM1 (leucine zipper and EF-hand containing transmembrane protein 1)
- ABI2 (abl interactor 2)
- ACSL5 (acyl-CoA synthetase long chain family member 5)
- RAB27A (RAB27A, member RAS oncogene family)
- BMAL1 (basic helix-loop-helix ARNT like 1)
- ARRB2 (arrestin beta 2)
- GJD2 (gap junction protein delta 2)
- CLU (clusterin)
- SMARCA4 (SWI/SNF related BAF chromatin remodeling complex subunit ATPase 4)

Gene list: CPC002 VCAP 24H-kenpaullone-10.0
